Organism: Homo sapiens
Source: Enrichr library LINCS L1000 Chem Pert
Set type: genes differentially expressed after treatment with a drug or compound
Resource: https://clue.io/

Up-regulated or higher (98):
RIMS2, SLC38A6, DUSP11, ADH5, KIF5C, SOX11, SQLE, SSTR3, PTMA, ADCY2, SERPINB13, CYP2W1, PODXL, SRC, PLSCR4, SLC22A1, NR4A2, GATA3, C5, COL8A2, PRX, ASRGL1, MAIP1, CEP72, NPEPL1,
ACTG1, CDC27, TRIM13, REX1BD, GFRA3, FEZ2, JPT2, SIKE1, RREB1, EPOR, ATP5F1D, CD4, GDI2, SLC3A2, HEMK1, RNASEH2A, RNF167, ASAP2, SPINK2, SNAPC3, JUN, DCAF10, BRCA2, UFM1, RBM15B,
RFPL2, SLC29A1, PLXDC1, PLS3, PTK2B, CCL25, SLC38A7, SIRT3, CPA4, MNAT1, MAGOHB, SPPL2B, ABCA5, SRPK3, PRKAG2, ANP32A, IL22RA1, POLR3F, NPY, PLP1, SPN, PLXNB1, BTF3P11, DDX31, GRID2,
CDH3, CROCC, URI1, DYRK2, SOD2, RFX1, UBQLN2, RPL18, DRD2, ERLIN1, DNAH9, HSD17B11, BMP8A, RPA1, PLSCR2, SLC30A10, GLP2R, PLXNA1, PKLR, TMCO1, C2CD5, CDHR1, REEP4

Down-regulated or lower (44):
- NRCAM (neuronal cell adhesion molecule)
- CD40 (CD40 molecule)
- AIF1 (allograft inflammatory factor 1)
- CEP135 (centrosomal protein 135)
- BHMT2 (betaine--homocysteine S-methyltransferase 2)
- EID1 (EP300 interacting inhibitor of differentiation 1)
- CDKN2A (cyclin dependent kinase inhibitor 2A)
- HSD17B12 (hydroxysteroid 17-beta dehydrogenase 12)
- CD86 (CD86 molecule)
- PLCB3 (phospholipase C beta 3)
- FAM53B (family with sequence similarity 53 member B)
- CD24 (CD24 molecule)
- NRG1 (neuregulin 1)
- AHSA1 (activator of HSP90 ATPase activity 1)
- DLGAP1 (DLG associated protein 1)
- PIK3R3 (phosphoinositide-3-kinase regulatory subunit 3)
- CD8A (CD8 subunit alpha)
- RNMT (RNA guanine-7 methyltransferase)
- CAPRIN1 (cell cycle associated protein 1)
- COPZ1 (coat protein complex I subunit zeta 1)
- DHRS12 (dehydrogenase/reductase 12)
- ABCC6 (ATP binding cassette subfamily C member 6)
- ADAM17 (ADAM metallopeptidase domain 17)
- ADCK2 (aarF domain containing kinase 2)
- GOLPH3 (golgi phosphoprotein 3)
- SNHG20 (small nucleolar RNA host gene 20)
- ATF7IP (activating transcription factor 7 interacting protein)
- PAPPA2 (pappalysin 2)
- MELK (maternal embryonic leucine zipper kinase)
- DHRS7 (dehydrogenase/reductase 7)
- ETHE1 (ETHE1 persulfide dioxygenase)
- ATRX (ATRX chromatin remodeler)
- CD8B (CD8 subunit beta)
- ISL1 (ISL LIM homeobox 1)
- CNPPD1 (cyclin Pas1/PHO80 domain containing 1)
- CAPNS1 (calpain small subunit 1)
- CHPT1 (choline phosphotransferase 1)
- FAM131B (family with sequence similarity 131 member B)
- BTRC (beta-transducin repeat containing E3 ubiquitin protein ligase)
- FH (fumarate hydratase)
- ASGR1 (asialoglycoprotein receptor 1)
- CDS2 (CDP-diacylglycerol synthase 2)
- CRB1 (crumbs cell polarity complex component 1)
- ARL2BP (ARF like GTPase 2 binding protein)

Gene set: CPC006 HCC15 6H-ro 28-1675 ?-160.0
